# RXFP4

Organism: Homo sapiens
Source: Harmonizome dataset LINCS L1000 CMAP CRISPR Knockout Consensus Signatures
Set type: gene perturbation
Association: gene-gene associations by differential expression of gene A following perturbation of gene B
Measurement: gene expression by L1000 assay

relaxin/insulin-like family peptide receptor 4. GPR100 is a member of the rhodopsin family of G protein-coupled receptors (GPRs) (Fredriksson et al., 2003 [PubMed 14623098]).[supplied by OMIM, Mar 2008] (NCBI Entrez Gene Database, 339403)

Increased expression (249):
CXCL14 GAPDH ADIRF ZDHHC6 IFI27 ASS1 RFTN1 CHEK2 PLAAT3 HILPDA CDH3 ABLIM1 HOPX CLIC5 DAPK1 RBM34 ABCA8 MYH11 RGS5 ADGRG2 PDZK1 GSTA1 TNNC1 ISG15 AOX1
ADH1B MGP BDH2 BEX1 BST2 CD40 TNIP1 TFF1 TMEFF1 ADGRL2 IFIT1 CRABP1 PLSCR4 HERC5 MYBPC1 IFITM1 SLC39A8 HSPB8 CRIP1 SERPING1 PLPBP U2AF1 NQO2 ARHGDIB IFI44
USP7 AKR1C3 AQP1 TRIM22 ELOB TXN SPINK1 LMO2 TFPI LAMP5 SYNPO CD55 DKK1 MX1 PODXL IFI44L MALL FABP4 SPRR3 BFAR CYP27B1 ERAP2 ATP1A2 PTGIS OLFM1
LDB2 MPDZ TMEM176B PAPSS2 ADM TCIM MT1E COX6B1 FBP1 HSD17B6 PELI1 LRP4 RPS27L ENPEP ACTA2 IFIT3 RASSF2 EDNRB C7 FSTL1 PNMA2 SALL1 KIF5C GCH1 RAB11FIP1
GOLGA8H SASH1 CARHSP1 RAPGEF5 CES1 ALDOB JAM3 MFAP4 RMND1 NRCAM DKK2 GRHPR GPC3 MFAP2 MKNK2 ACKR3 VWF KCNK12 CFI RPS26 PDK4 SWAP70 VPS35 KBTBD11 FBLN5
SLC17A3 CDO1 CLDN10 FNDC3B CDH5 VEGFD MAL BHMT CRYAB PSAT1 FABP5 DCPH1 SNX11 SEC61B NPY1R EEF1A2 ANXA1 SEL1L3 CTSE OLFML3 ANOS1 ZNF423 NRN1 TFDP1 KCNJ16
ACAA2 CEACAM7 EMP2 LAMP3 FAM120A EDN3 STC2 LCP1 SLCO3A1 PPL PCYOX1 COL4A3 SIK1 CIAO2B FNBP1 TOR1A ITSN1 NPR3 GPRC5A BMP6 DZIP1 F2RL1 GALNT6 FABP7 NAP1L2
FMO2 SRSF5 ADGRF5 EZR MXI1 DPYSL3 MOCS2 TUBB2B CEACAM1 HEATR1 FMO1 PCSK5 ADCY9 ACTA1 PLEKHM1 NFE2L1 PDGFD NDNF RAB8B MRPL18 CALCA VLDLR SERF2 CYB5R2 BHMT2
COX7A2 AHNAK2 RPS14P3 MTUS1 RET SLPI HSP90AA1 MEN1 MSLN AGTPBP1 KLHL41 FCN3 SERPINB9 RPL36 CDKN1A CD93 AOPEP POLR3G DPYS DNMT3A PSMD4 NANOG NKX2-1 TMEM176A RPS6KA2
EMX2 AKAP12 SKA1 GATM C3 ASPA MME KARS1 OSTF1 MAP3K7CL XPO7 PRKD3 MAOB MYH10 CYP26B1 CHGB SEMA3G DNAJA3 CHRNA5 PAM CAV1 PHF11 EFHD1 DIRAS3

Decreased expression (249):
LCN2 PUF60 LTF SPON2 SOX9 AZGP1 LEF1 CYBB HLA-DQA1 JCHAIN DEGS1 S100A9 FCER1A NIPSNAP2 NUPR1 ITGAM MXRA7 APOD NKX3-1 FYB1 ASPH TNIK GZMA PEG10 TGFBI
ASNS TM9SF3 FCN1 CST7 GZMK APOBEC3B EXOSC4 NIBAN1 CLEC7A JAG1 SLC44A4 MNDA PLEKHB1 CD2 TMEM158 TCN1 TOX3 CXCL13 IL2RB PRF1 SYNGR3 BIK PCP4 GPER1 TNFRSF14
TWF1 IKBKE SMARCD3 NFE2L2 SERPINF1 CD84 P2RY14 CHI3L1 LGALS2 EMILIN1 PGGHG FGR TAX1BP3 ATP6V0E2 PIK3R1 ABCC4 KAT2B GEM LRIG1 NQO1 EHBP1L1 AMDHD2 NXN BASP1 SGMS1
ANO10 OAT CYC1 FGL2 CLCA2 ALOX5 CYP1B1 SNAI2 H2AX CLEC4A VPS13B KLHL21 THAP12 CCNB1IP1 ATXN10 TRPS1 EFHD2 FIS1 FOXJ1 RANBP1 S100A8 OSBPL8 PERP PRKCZ FCER1G
SPON1 RIN2 NPM3 MARCHF1 SIX2 MLF1 WSB2 FASN ACSL3 ACP3 HIRA IL10RA EVI2A MBD1 PHTF2 ARHGEF12 DGS2 TPSAB1 MRPL12 TSPO NMU PTPRCAP ACAP1 EFHC2 CHKB
CEL RAMP1 ACTN1 H1-0 CALML5 POU2AF1 DSP PGAM1 LRBA STEAP1 MAD1L1 PRKAR2B EMP3 MAPK1 SPATS2L GRB7 EREG CLEC10A CTSK CD8A SRPK2 HMGA1 COBL PI4KA CD4
TNFRSF12A PSTPIP1 EPHB6 CCL15 MAD2L1 GZMH RAD9A RARRES1 CEBPD VCAN KIF1B LDLRAD4 OPLAH MAP3K5 GNA11 CDC45 VOPP1 APOBEC3G ROCK2 SMTN GALNT3 PTMS FOXA1 IL7 CLDN8
CRKL CCL19 RACGAP1 CLDN4 OPN3 SVIL CD7 G3BP2 IL27RA TTC3 MRPS28 PPP1R2 MMP9 CFAP45 ACAN MAF GRAMD4 SLC25A1 DBN1 ZDHHC4 CFB TNFAIP8 KIF5B MARCHF6 CXCR4
SLC38A1 AP1G2 ARID5B TSNAX MS4A6A CBX6 BOP1 ITK HDAC2 EPCAM HES1 CAST CDC42 CARD9 RNF43 DLG5 VTCN1 BMI1 MSMB STK3 LSP1 PRAME C5AR1 AARS1 NPTN
LCP2 ANKRD10 TMEM106B ARFGAP3 SHMT2 ATP6V1D CLCA1 ATP2A3 ADAM9 CXCL9 SCAMP4 SSX1 CDC42EP3 FCMR TCEAL9 MRPL40 SLC39A4 CD300A CSTA PSMD3 ZBTB18 KLRK1 ARPC4 PDPK1

Link: https://ncbi.nlm.nih.gov/gene/339403
